Organism: Homo sapiens
Source: Enrichr library LINCS L1000 Chem Pert Consensus Sigs
Set type: genes differentially expressed after treatment with a drug or compound
Resource: https://maayanlab.cloud/sigcom-lincs/#/Download

Up-regulated or higher (244):
ABCB6, ABCC1, ABCG2, ABHD4, ADIRF, ADM, AGAP1, AKR1B10, AKR1C1, AKR1C2, AKR1C3, ALDH3A1, ANKRD12, AQP3, ARC, ARHGEF2, ASAP2, ASXL2, ATF3, ATF4, ATP6V1C1, AVPI1, BAG3, BMP6, BSDC1,
BTG1, BTG3, CACYBP, CALML3, CAST, CBR3, CCDC92, CD55, CDKN1A, CEBPB, CHAC1, CHI3L1, CHORDC1, CHST1, CLEC3B, CLGN, CNOT4, COL6A2, COQ10B, COXFA4L2, CPT1A, CRABP1, CTH, CTSK, CTSL,
CXCL1, CXCL14, CXCL2, CXCL3, CXCL5, CXCL8, CYB5R1, CYP1B1, CYP4F11, CYTIP, DDIT3, DDIT4, DDX3Y, DEFB4A, DNAJA1, DNAJB1, DNAJB2, DNAJB4, DNAJB9, DNAJC6, DSG3, DUSP2, DUSP5, DYNC1LI2, EGR1,
EIF1, EIF1AY, ELF5, ENPP1, EPHX1, FKBP11, FOS, FOSB, FOSL1, FTH1, FZD10, G6PD, GABPB1, GADD45A, GAREM1, GCLM, GLA, GLRX2, GPM6B, GPX2, HBP1, HERPUD1, HK2, HLA-DQA1, HMOX1,
HSP90AA1, HSP90AB1, HSPA1A, HSPA2, HSPA4L, HSPA5, HSPA6, HSPA8, HSPD1, HSPH1, HTATIP2, IER5, IFI27, IFRD1, IL6, ISG20, JMJD6, JUN, JUNB, JUND, KCMF1, KCNJ2, KCTD9, KDM3A, KDM5D,
KEAP1, KIF14, KIF5B, KLF2, KLF4, KLHL21, KLHL24, KRAS, KRT14, KRT16, KRT17, KRT5, KRT6A, KRT6B, KYNU, LHFPL2, LYPD3, MAFB, MAFF, MAFG, MAP1LC3B, MAP7, MAST4, ME1, MED13,
MMP3, MSX1, MT1M, MTHFD2, MUC5B, MXD1, MXI1, NDRG1, NELL2, NMRK1, NOTCH3, NPC1, NPIPA1, NQO1, NQO2, NR4A1, NR4A2, NRCAM, NTRK2, NXF1, OSER1, OSGIN1, PAPSS2, PCOLCE2, PHLDA1,
PI3, PIR, PKP1, PLIN2, PLPP3, PMP22, PPP1R15A, PTP4A1, PTX3, RPS4Y1, RSRC2, RTN4, S100A2, S100A7, S100A9, S100P, SAT1, SATB2, SEL1L3, SELE, SERPINH1, SERTAD2, SFN, SIK1, SLC16A6,
SLC3A2, SLC48A1, SLC75A1, SLC7A1, SLC7A11, SLC7A5, SMOX, SNAI2, SOWAHC, SPAG9, SPRR2B, SPRR3, SQSTM1, ST3GAL1, STC2, TALDO1, TDP2, TENT5A, TFPI, THBD, TMEM140, TMEM268, TNFAIP6, TNFRSF17, TPP1,
TRIM36, TSC22D3, TSKU, TSPYL2, TUBB2A, TWIST1, TXN, TXNL1, TXNRD1, UBB, UBE2B, UCHL1, UGDH, VEGFA, WBP2, WDR45, XBP1, ZFP36, ZNF165

Down-regulated or lower (249):
CCR7, PSME1, RASGRP1, HOXB7, PTGER3, PIP4K2B, LUM, KIF20A, RAB5C, NUP107, SOX11, LRRC17, MAGEA12, NYNRIN, ADA, DHCR24, COL1A2, TSPAN6, IQGAP2, BST2, CALD1, GINS2, ACTG2, LPXN, PCGF2,
STMN1, LAMB1, IGFBP3, TSPAN12, NR2F1, TNNT1, MNDA, PLAAT4, LEF1, IFT57, NUSAP1, SC5D, PODXL, HS3ST1, MAD2L1, B4GAT1, BCHE, SDC2, GPM6A, MGP, NRP1, ZNF22, CD200, PLEKHF2, SERPINE2,
AGT, ADAMTS1, ANXA6, HNRNPF, MAGEA6, CILP, PALLD, LDHB, RGS2, PRKCD, IFITM3, RHOBTB3, TSPAN5, FUCA1, TMEM123, ACSL1, ACTC1, C7, MEIS1, LIMA1, RFC2, CHCHD7, CDC42, EFEMP1, ALDH1A2,
EXOSC7, NRN1, ERBB3, PEX3, NCAM1, MRPL33, SLC1A1, KANK2, LSM7, TOP2A, TPM4, ACSF2, CDC20, PUDP, CFI, PRSS23, TNFSF10, CTSH, PLAT, ANXA3, CAMK2N1, FBLN5, PXDN, MREG, SEPHS1,
NDN, MUC1, UBE2N, SOX4, NEDD9, ADARB1, AKR1A1, LMNB1, RRP1B, RRS1, DLGAP5, CDK1, DES, NOTCH2, SMARCD3, HMGN4, HLA-DQB1, DCT, IL33, CYP3A5, BAD, CAPG, THYN1, PCP4, PEG10,
TACSTD2, PDHB, ESR1, TSPAN13, AMIGO2, ADRB2, ALCAM, TOP2B, CYP2E1, NT5DC2, KRT7, GINS1, SRSF1, RGS13, RFTN1, SPARC, TIMM9, AGR2, UGT2B28, SEMA3A, SLC3A1, ASRGL1, LRRN3, ARHGAP29, SELENOT,
HES1, TUBA1A, ZNF185, TNS3, LRIG1, BIRC5, TCEAL1, CRYBG1, SORL1, HOXB6, AP1S1, CDH6, TNC, SPTSSA, PRKAR2B, LIPA, PCNA, LOXL1, MOXD1, HOXC6, NHERF1, LGALS1, ANOS1, SCNN1A, FILIP1L,
ZBED5, GRB14, CDH2, ZBTB18, ARHGDIB, CETN2, COL1A1, NIPSNAP2, HPGD, SEC23A, FAM3C, FEN1, NAT1, MSH6, KCTD12, SCP2, TGM2, HMGB3, IGFBP5, MET, IMP3, DKK3, EIF2S3, COG2, ST3GAL5,
ARL6IP5, KIF2C, POLR3K, ACP6, CPD, RBP1, DCPH1, SKP2, SALL2, VCAN, ADH1B, CCND2, CCNA2, ALOX5, NREP, HOXA10, APMAP, NR3C1, CKB, SPON1, CCDC28B, G0S2, TUBB, WWTR1, CCNB2,
FKBP1B, MRPL17, ADO, COL4A5, DMD, MYB, CCNF, CYB5A, CROT, MAGEA3, CCN1, F2R, ZCCHC24, INPP5A, NPY, POLG2, ZBED2, ICMT, CDC42EP3, CPB1, FHL1, SFRP1, HOPX, MYH10

Gene set: K784-3131
